# 28d DAPM

Organism: Rattus norvegicus
Source: Enrichr library TG GATES 2020
Set type: genes differentially expressed in rat or human cells and tissues after a compound
Resource: https://toxico.nibiohn.go.jp/english/

Genes (2235):
2610008E11Rikl, 4933427D14Rikl, A3galt2, Aacs, Aadat, Aagab, Aamdc, Abat, Abca4, Abcc1, Abcc2, Abcc3, Abcc6, Abcc8, Abcc9, Abcg2, Abcg5, Abcg8, Abhd1, Abhd14a, Abhd2, Abi3bp, Ablim1, Abo, Abracl,
Abtb3, Acaa2, Acadm, Acads, Acadsb, Acadvl, Acat1, Dap, Acbd4, Acer3, Ackr5, Acmsd, Acot12, Acot2, Acot4, Acot9, Acox3, Acp3, Acsf2, Acsl1, Acsm2, Actc1, Actg1, Actn1, Actr5,
Adam15, Adam6, Adam8, Adamts15, Adamts7, Adamts8, Adamts9, Adamtsl1, Adamtsl2, Adar, Adck5, Add3, Adgrf5, Adgrg1, Adgrg2, Adgrg6, Adgrv1, Adh1c, Adh7, Adhfe1, Adi1, Adipor2, Adora2b, Adtrp, Aebp1,
Aen, Afdn, Aff4, Afg1l, Afm, Afp, Aga, Agl, Agmat, Agmo, Agpat3, Agpat4, Agrn, Agtpbp1, Agtr1a, Agtrap, Agxt, Ahctf1, Ahnak, Aifm1, Ajuba, Ak2, Ak4, Akap12, Akap13,
Akap8l, Akr1b1, Akr1b15, Akr1c1, Akr1c12, Akr1c14, Akr1c3, Akr1c8, Akr7a3, Alad, Albfm1, Alcam, Aldh18a1, Aldh1a1, Aldh1a2, Aldh1a3, Aldh1l2, Aldoa, Alg13, AMD2, Ammecr1l, Amot, Amotl1, Amotl2, Ampd3,
Anapc1, Anapc2, Angptl4, Angptl6, Ank2, Ankh, Ankrd1, Ankrd10, Ano7, Anpep, Antxr2, Anxa1, Anxa2, Anxa4, Anxa5, Anxa7, Aoc1, Ap1m2, Ap5z1, Apaf1, Apbb3, Apela, Aplnr, Apmap, Apoa4,
Apob, Apoc2, Apol7a, Apol9a, Apom, Apon, Apool, App, Appbp2, Appl1, Aprt, Aqp1, Aqp4, Aqp5, Aqp7, Aqp9, Araf, Arap2, Arhgap11a, Arhgap15, Arhgap17, Arhgap18, Arhgap26, Arhgap27, Arhgap28,
Arhgap6, Arhgef10, Arhgef16, Arhgef17, Arhgef26, Arhgef40, Arid1b, Arid5b, Arl10, Arl13b, Arl2bp, Arl4c, Arl6, Arln, Armc1, Armcx1, Armcx2, Armcx3, Armcx4, Arpc1b, Arpc3, Arpp19, Arrb2, Arrdc1, Arrdc4,
Arsa, Art2b, Arxes1, Asah1, Asb13, Asns, Aspdh, Aspn, Atf3, Atf5, Atl2, Atp11c, Atp13a5, Atp1b1, Atp2a2, Atp2b2, Atp5if1, Atp6v1d, Atp8b1, Atrn, Atrnl1, Atxn1l, Avpi1, Avpr1a, Awat1,
Azgp1, Azin2, B3galnt1, B3galt5, B4galnt1, B4galt5, B4galt6, Bambi, Basp1, Bbox1, Bbs5, Bbs7, Bcam, Bckdha, Bcl10, Bcl2l11, Bcr, Bcs1l, Bdh1, Bdh2, Bdp1, Bex2, Bex3, Bex4, Bgn,
Bhlhe22, Bicd2, Bik, Birc2, Bkgd, Blnk, Bmal2, Bmf, Bmp4, Bmp6, Bok, Bola1, Bphl, Brd4, Brd8, Btbd10, Btbd3, Btg2, Btg3, C11h3orf70, C13h1orf116, C13h1orf21, C17h5orf24, C18h18orf54, C19h1orf198,
C1h19orf12, C1qtnf2, C1qtnf5, C2cd2, C2cd2l, C2h4orf33, C2h4orf46, C3h11orf96, C5h1orf210, C5h1orf50, C5h8orf34, C5l1, C8g, C8h11orf65, C8h11orf71, Ca14, Ca2, Ca3, Ca5a, Cab39, Cabcoco1, Cabp1, Cacna1f, Cacnb2, Cadps,
Calcrl, Camk2d, Cap1, Capn10, Capn2, Capn5, Caprin1, Caprin2, Card10, Card19, Carmil1, Cask, Casp1, Casp2, Cavin2, Cbr3, Cc2d2a, Ccdc120, Ccdc181, Ccdc43, Ccdc66, Ccdc68, Ccdc80, Ccdc85c, Ccdc88c,
Ccdc90b, Ccl19, Ccl20, Ccl21, Ccl24, Ccl26, Ccl5, Ccl6, Ccn2, Ccnd1, Ccng1, Ccni, Ccnl2, Ccno, Cd163, Cd200, Cd200r1l, Cd24, Cd276, Cd320, Cd33, Cd38, Cd3g, Cd44, Cd47,
Cd48, Cd53, Cd5l, Cd63, Cd74, Cd9, Cd99, Cdc42ep1, Cdc42ep2, Cdc42ep3, Cdc42ep5, Cdc42se1, Cdc50b, Cdca7, Cdcp1, Cdip1, Cdk14, Cdk17, Cdk19, Cdyl2, Ceacam1, Cebpz, Cela1, Celf5, Cemip,
Cemip2, Cenpm, Cenpv, Cep152, Cep70, Cers6, Cfhr4, Cfl2, Cflar, CFM1, Cggbp1, Cgn, Cgrrf1, Ch25h, Chac2, Chchd10, Chchd6, Chd1l, Chd3, Chdh, Chfr, Chi3l1, Chic1, Ckb, Chmp3,
Chmp4c, Chn2, Chpf, Chpt1, Chsy1, Cib2, Cideb, Ciz1, Ckap4, Cldn10, Cldn14, Cldn4, Cldn5, Cldn6, Cldn7, Cldn8, Clec10a, Clec11a, Clec12a, Clec14a, Clec1b, Clec2d2l2, Clec4a2, Clec4f, Clec4m,
Clic1, Clic2, Clip2, Clmp, Cln6, Clpx, Clstn1, Cltc, Cma1, Cmc1, Cmtm3, Cmtm6, Cmya5, Cnksr3, Cnn2, Cnn3, Cnot6, Cnst, Col11a1, Col12a1, Col18a1, Col1a1, Col1a2, Col25a1, Col3a1,
Col4a1, Col4a2, Col4a5, Col5a2, Col6a1, Col6a2, Col6a3, Col9a3, Colec11, Colec12, Coq10a, Coro1a, Cotl1, Cox16, Cox6b2, Cpa3, Cpe, Cpne7, Cpne8, Cpq, Cpt1a, Cpt2, Cptp, Cpxm1, Cpxm2,
Cpz, Cr1l, Crb3, Creb3l3, Crebzf, Creg1, Creld2, Crem, Crim1, Crip1, Crispld2, Crot, CRXOS, Cry1, Cryab, Crybg2, Csf1, Csgalnact1, Csnk2a2, Cst3, Cstb, Cstf2, Cstf3, Cstpp1, Ctbp2,
Ctc1, Cthrc1, Ctnna1, Ctps1, Ctse, Cttn, Cttnbp2, Cttnbp2nl, Cux2, Cx3cl1, Cxadr, Cxcl1, Cxcl10, Cxcl12, Cxcl13, Cxcl6, Cxcl9, Cxcr4, Cxhxorf38, Cxxc1, Cyb561, Cyb5b, Cyba, Cyfip2, Cygb,
Cyp17a1, Cyp1a1, Cyp1a2, Cyp1b1, Cyp26a1, Cyp26b1, Cyp2a1, Cyp2a2, Cyp2c13, Cyp2d3, Cyp2d4, Cyp2f4, Cyp2t1, Cyp2u1, Cyp39a1, Cyp3a18, Cyp3a2, Cyp3a9, Cyp4a1, Cyp4a3, Cyp4b1, Cyp4f1, Cyp4f5, Cyp4f6, Cyp4v3,
Cyp7a1, Cystm1, Cyyr1, Dab1, Dab2, Dact2, Dag1, Dapk1, Dbn1, Dbndd2, Dcaf11, Dcaf5, Dcaf6, Dcdc2a, Dclk1, Dcn, Dcph1, Dctn1, Dcxr, Ddah2, Ddb2, Ddit4, Ddr1, Ddr2, Decr1,
Decr2, Dedd, Defal1, Degs1, Degs2, DENN2B, Dennd2a, Dennd2d, Dgkd, Dgkq, Dhrs4, Dhx40, Dhx57, Dhx58, Dio1, Dipk2a, Disp1, Dkk2, Dkk3, Dlg5, Dlgap1, Dmac2l, Dmgdh, Dnaja3, Dnajb11,
Dnajb12, Dnajb4, Dnajc22, Dnajc3, Dnajc4, Dnase1l3, Dnlz, Dpcd, Dpep1, Dpp7, Dpt, Dpy19l3, Dpys, Dpysl2, Dram1, Dsc2, DSG1A, Dsg2, Dspp, Dstl1, Dstyk, Dtd1, Dtx4, Duoxa1, Dusp19,
Dusp7, Dync2h1, Dync2i1, Dync2li1, DYNLT1A, Dynlt2b, Dyrk2, Dzip1l, Dzip3, Eci1, Ecm1, Ecscr, Edem1, Edil3, Edn1, Ednrb, Eef2k, Eeig1, Eeig2, Efcab7, Efemp1, Efemp2, Efhd1, Efna5, Efnb1,
Egflam, Egln3, Egr1, Ehd3, Ehd4, Ehf, Lbp, Ehmt1, Eif1ax, Eif5a2, Elapor1, Elf3, Elovl2, Elovl5, Emcn, Eml1, Emp1, Emp2, Emp3, Enah, Enc1, Endod1, Enpp1, Enpp4, Enpp5,
Entpd2, Eogt, Ep400, Epb41l2, Epb41l4a, Epcam, Epdr1, Epha2, Epha3, Ephb3, Ephb4, Ephx1, Ephx2, Epn2, Eppk1, Erbin, Erg28, Ergic1, Ero1b, Esr1, Esrp1, Etfb, Etfdh, Etfrf1, Ethe1,
Etl4, Etnk2, Ets2, Eva1b, Eva1c, Evl, Exoc6b, Exosc5, Exph5, Extl1, Extl3, Ezr, F11r, F2r, F3, Fabp1, Fabp12, Fabp4, Fabp7, Fads2, Fads3, Fahd1, Fam107a, Fam110b, Fam110c,
Fam13b, Fam171a1, Fam184a, Fam216a, Fam220a, Fam222b, Fam234b, Fam3c, Fam43a, Fam53b, Fam76a, Far1, Farp1, Fat1, Fat2, Fat4, Faxdc2, Fblim1, Fbn1, Fbn2, Fbxl8, Fbxo30, Fbxo46, Fbxo6, Fbxo8,
Fbxw17, Fcer1a, Fcer1g, Fcgr2b, Fcna, Fdxr, Fech, Fer1l5, Fgf1, Fgfr1, Fgfr2, Fgfr3, Fhl1, Fhl2, Fhod1, Filip1l, Fitm2, Fkbp10, Fkbp9, Flii, Flna, Flrt2, Flrt3, Flvcr2, Flywch2,
Fmo5, Fn3k, Fntb, Foxh1, Foxn3, Foxo1, Foxred1, Fpgs, Frmd6, Frmpd4, Fry, Frzb, Fsd1l, Fstl1, Fstl3, Ftsj1, Fut4, Fxyd1, Fxyd3, Fxyd5, Fxyd6, Fyn, Fzd2, Fzd6, Fzr1,
G0s2, G6pc2, Gaa, Gabrp, Gadd45a, Gadd45b, Gas5, Gas6, Gas7, Gask1b, Gata6, Gatb, Gbe1, Gbgt1, Gca, Gcdh, Gch1, Gchfr, Gckr, Gde1, Gdf11, Gdpd5, Gemin8, Get1, Gfap,
Ggact, Ggct, Ggh, Ggt1, Gid4, Gipc2, Gjb1, Gjb2, Gjd3, Glg1, Glipr1, Glis2, Glrx, Glrx5, Gls, Glt8d1, Glud1, Glyat, Glyctk, GM13377, GM20498, GM9833, Gmnn, Gmppb, Gnai2,
Gnai3, Gnb1, Gng12, Gng13, Gnmt, Gnpda1, Gnpnat1, Golgb1, Golm1, Golm2, Gorab, Gosr2, Got2, Gpat4, Gpc3, Gpcpd1, Gpd2, Gpld1, Gpm6b, Gpn2, Gpnmb, Gpr173, Gpr37, Gprasp1, Gprasp2,
Gprc5c, Gps1, Gpsm2, Gpt2, Gpx1, Gpx2, Gpx3, Gpx8, Grb10, Grb14, Greb1, Grem1, Gria3, Grin2c, Grk5, Grtp1, Gsn, Gsta3, Gstp1, Gstp3, Gucy1a1, Gucy1b2, Gucy2c, Gulo, Gys2,
Gzma, Gzmm, H2al2l, H6pd, Hacd1, Hacd4, Hacl1, Hadha, Hagh, Hao1, Hao2, Hdac1, Hdac11, Hdgfl3, Hdhd3, Heg1, Heph, Herpud1, Hes1, Hexb, Hey1, Hhip, Higd1a, Hivep2, Hjv,
Hk1, Hmcn1, Hmgcr, Hmgcs1, Hmgcs2, Hmgn2, Hmgn3, Hnf1a, Hnf4a, Hnrnpa1, Hnrnpu, Homer1, Homer3, Hpcal1, Hpgds, Hprt1, Hpse, Hrct1, Hs3st2, Hsd11b2, Hsd17b10, Hsd17b12, Hsd17b13, Hsd17b2, Hsd17b6,
Hspa4l, Hspa9, Htra1, Htra3, Hunk, Huwe1, Hyal3, Hycc2, Hykk, Ibtk, Ica1, Icam1, Icmt, Icoslg, Id1, Id4, Ifi27l2a, Ifit1, Ifit3, Ifitm1, Ifitm2, Ifitm3, Ifnar2, Ift43, Ift74,
Ift81, Igdcc4, IGF1SL2, Igf2bp3, Igf2r, Igfals, Igfbp2, Igfbp3, Igfbp5, Igfbp7, Igfbpl1, Igsf1, Igsf10, Igsf3, Ikbip, Il17re, Il18bp, Il1a, Il1r2, Il1rap, Il2rg, Il3ra, Il4r, Il7, Impact,
INF2Q, Inhba, Inhbb, Inhbc, Inhbe, Inpp1, Insig2, Ints6l, Iqgap1, IQSCHFP, Iqsec1, Irag1, Irak1bp1, Irak3, Irf7, Irs1, Irs2, Irx3, Isg15, Isg20, Islr, Isy1, Isyna1, Itga6, Itga7,
Itga8, Itgav, Itgax, Itgb1, Itgb3, Itgb3bp, Itgb4, Itgb6, Itgbl1, Itm2c, Ivd, Jag1, Jak3, Jam2, Jchain, Jpt1, Jun, Junb, Kank2, Kank3, Kat6a, Kazald1, Kcnh1, Rerg, Elk3,
Kcnip4, Kcnj15, Kcnk5, Kcnq1, Kcns3, Kctd14, Kctd15, Kctd5, Kdelr3, Kdr, Khdrbs3, Khk, Kiaa1671, Kif12, Kif23, Kif3c, Kifc3, Kitlg, Klf12, Klf2, Klf3, Klf4, Klf5, Klf6, Klf9,
Klhl23, Klhl25, Klhl4, Kmo, Kndc1, Kng2, Krt18, Krt19, Krt20, Krt7, Krt79, Krt87, Ktn1, Ky, Kyat3, Kynu, L2hgdh, L3hypdh, Lama4, Lama5, Lamb1, Lamb3, Lamc1, Lamc2, Lamtor2,
Laptm4b, Laptm5, Larp1b, Lasp1, Lats2, Lbhd2, Lclat1, Lcn2, Lcp1, Ldb2, Ldha, Ldhb, Ldhd, Lepr, Leprot, Letm1, Lgals1, Lgals2, Lgals3, Lgals3bp, Lgmn, Lgsn, Lhfpl1, Lhfpl3, Limch1,
Limk2, Lin7a, Lmcd1, Lmna, Lmnb1, Lmo2, Lmo4, LOC100910424, LOC100910558, LOC100910792, LOC100910973, LOC100911030, LOC100911946, LOC100912469, LOC100912602, LOC102548205, LOC102548267, LOC102548374, LOC102549203, LOC102549726, LOC102550606, LOC102550824, LOC102551473, LOC102552343, LOC102554796,
LOC102556259, LOC134484068, LOC500013, LOC501038, LOC684841, Lonp2, Loxl1, Lpar1, Lpcat1, Lpl, Lpp, Lpxn, Lrat, Lrch1, Lrp3, Lrp5, Lrpprc, Lrrc28, Lrrc71, Lrrc8e, Lrrfip1, Lsr, Ltbp1, Ltbp3, Ltc4s,
Lurap1l, Luzp1, Lxn, Ly6e, Lynx1, Lypla1, Lysmd4, Lyst, Lyz2, Lztfl1, Macf1, Macir, Macrod1, Macrod2, Maged1, Maged2, Magi3, Magix, Magohb, Man1a2, Manba, Manea, Maob, Map1b, Map1lc3a,
Map2, Map4k4, Mapre3, Marcks, Mast4, Mat2a, Mbd2, Mbip, Mbnl3, Mboat1, Mbp, Mcam, Mccc1, Mcee, Mcf2l, MCHM2, Mcm10, Mcm4, Mcpt1l1, Mcrip2, Mdh1, Me1, Me2, Mecom, Mecr,
Med10, Med15, Med4, Med9, Mef2c, Megf6, Meox2, Mettl23, Mex3c, Mex3d, Mfge8, Mfsd1, Mfsd2a, Mgat4b, Mgll, Mgp, Mgst2, Mgst3, Mical3, Micall2, Mid2, Midn, Miga1, Mims2, Mindy2,
Mink1, Mis18a, Mlxipl, Mmaa, Mmachc, Mmd, Mmd2, Mmgt1, Mmp10, Mmp12, Mmp14, Mmp15, Mmp16, Mmp19, Mmp2, Mmp23, Mmrn1, Mnat1, Mocs1, Mpeg1, Mphosph6, Mppe1, Mpst, Mreg, Mrps9,
Ms4a6a, Msantd2, Msi2, Msl3, Msln, Msmo1, Msn, Msra, Msrb1, Msrb3, Mt2, Mterf2, Mtfp1, Mtfr1, Mtmr11, Mtmr12, Mtmr7, Mto1, Muc1, Muc5ac, Mup4l1, MUP8, Mx1, Mx2, Mxra8,
Myadm, Mycbp2, Mycl, Myh10, Myh7b, Myl12a, Myl12b, Myl9, Mylip, Myo18a, Myo1b, Myo1c, Myo1d, Myo5c, Myo6, Myo7b, Myof, Myrf, Myzap, N4bp1, N4bp2l1, Nab2, Nadk2, Nags, Nap1l1,
Naprt, Nat8, Nat8f4, Nav2, Nbea, Nck2, Ncoa7, Ndn, Ndrg1, Ndrg2, Ndufa6, Ndufs7, Nectin2, Nectin3, Nedd4l, Nedd9, Negr1, Nek6, Neurl3, Nfat5, Nfe2l1, Nfkb1, Nherf1, Nhsl3, Niban2,
Nid2, Nim1k, Ninj2, Ninl, Nipal2, Nit2, Nme7, Nmnat1, Nol3, Nol4l, Nop53, Nox4, Slc66a2, Npdc1, Nphp1, Nptn, Nqo1, Nr1i2, Nr3c1, Nrep, Nrg1, Nrp1, Nrp2, Nrtn, Nt5e,
Ntng1, Ntpcr, NUDT10, Nxt2, Oaf, Oas1a, Obp3, Ocln, Odc1, Ogt, Olfml2a, Olfml2b, Olfml3, Olr1, Olr59, Orm1, Osbpl3, Otc, Otub2, Otud1, Oxct1, Oxnad1, P2rx7, P2ry12, P2ry14,
P3h3, Pabpc1l2a, Pabpc4, PABR2, Pafah1b3, Pak1ip1, Palmd, Pals2, Pamr1, Papss1, Papss2, Paqr7, Paqr8, Paqr9, Pard3, Pard6b, Parm1, Patj, Patz1, Pawr, Pbx3, Pcdh17, Pcdh18, Pcdh19, Pcm1,
Pcna, Pcnx4, Pcolce, Pcsk9, Pdcd10, Pdcl3, Pde4b, Pdgfa, Pdgfra, Pdgfrb, Pdia4, Pdk1, Pdk2, Pdk3, Pdk4, Pdlim1, Pdlim3, Pdlim4, Pdlim7, Pdpn, Pdss2, Pdxkl1, Pdzk1ip1, Pdzrn3, Pea15,
Pear1, Pelo, Pemt, Pet100, Pex11a, Pex19, Pf4, Pfdn2, Pfdn4, Pfkp, Pgghg, Pgm1, Pgrmc2, Phc1, Phf14, Phf20, Phf6, Phgdh, Phldb1, Phldb2, Phtf1, Piezo1, Pigu, Pik3ap1, Pik3c3,
Pip4p2, Pip5k1a, Pkd2, Pkia, Pkib, Pkig, Pklr, Pkp2, Pla1a, Pla2g12a, Pla2g2a, Pla2g4a, Plaat3, Plau, Plbd2, Plcb1, Plcb4, Pld1, Plec, Plekhb1, Plet1, Plin2, Plin3, Plod2, Plpp1,
Plscr1, Plscr2, Plxdc2, Plxna1, Plxna2, Plxnb1, Plxnc1, Pm20d2, Pmepa1, Pmm1, Pmp22, Pmpca, Pnkd, Podxl, Pola2, Poldip2, Polg2, Polr1c, Polr2m, Polr3g, Pop1, Poteml2, Ppa1, Ppara, Pparg,
Ppia, Ppic, Ppif, Ppl, Ppm1h, Ppox, Ppp1r13b, Ppp1r14a, Ppp1r15a, Ppp1r15b, Ppp1r1b, Ppp1r26, Ppp1r3b, Ppp1r9b, Ppp2cb, Ppp2r1b, Ppp2r2a, Ppp2r5c, Ppp2r5e, Pradc1, Prdm16, PRDX2-PS2, Prelid2, Prepl, Prickle1,
Prkaa1, Prkaca, Prkx, Prmt2, Prnp, Procr, Prodh1, Prodh2, Prom1, Prpsap1, Prr13, Prr15l, Prrc2a, Prrc2b, Prss22, Prss23, Prss32, PRSS43, Prss8, Prtg, Psat1, Psma1, Psmg1, Psmg3, Pspc1,
Psph, Pter, Ptgds, Ptgfrn, Ptgis, Ptgr2, Ptgs1, Ptgs2, Pth1r, Ptk7, Ptn, Ptp4a3, Ptpdc1, Ptpn13, Ptpn14, Ptpn21, Ptprc, Ptprd, Ptpre, Ptprr, Ptprs, Ptprz1, Pvr, Pxdn, Pxmp2,
Pygb, Pygl, Qpct, Qprt, R3hdm2, Rab11a, Rab12, Rab1b, Rab31, Rab32, Rab38, Rab3d, Rab40b, Rab43, Rai14, Ralb, Ralgapa1, Ramp1, Ramp2, Ranbp10, Ranbp17, Rap1gap, Rapgef4, Raph1, Rarres1,
Rasa3, Rasgef1b, Rasl11b, Rasl12, Rassf10, Rassf9, Rbbp7, Rbbp8, Rbfa, Rbfox2, Rbms1, Rbms3, Rcan2, Rcbtb2, Rcl1, Rcn1, Rcn2, Rcn3, Rdh10, Rdh5, Rdx, Reck, Reep1, Reep5, Reln,
Rem2, Retsat, Rexo2, Rflnb, Rftn1, Rfx5, Rgs10, Rgs12, Rgs2, Rgs5, Rhbdf1, Rhbdf2, Rhob, Rhoc, Rhof, Rhoj, Rida, Rin2, Rint1, Ripor2, Ripply1, Rmdn2, Rnase12, Rnaseh2c, RNASET2A,
Rnd1, Rnf128, Rnf141, Rnf144a, Rnf166, Rnf19b, Rnf20, Rnf39, Rnpepl1, Rock2, Rpl12, Rpl22, Rpl23, RPL31-PS25, Rpp21, Rprm, Rps24, RPS3A1, Rps5, Rps6ka2, Rps6ka3, Rps6ka5, Rpusd3, Rragc, Rras,
Rrbp1, Rrp1b, RT1-Ba, RT1-Da, RT1-S3, Rtn1, Rtn4, Rtn4rl1, Rtn4rl2, Rufy3, Runx1, Rxra, S100a10, S100a11, S100a14, S100a16, S100a6, S100a8, S100a9, S100b, S1pr1, Samd4b, Samd9l2, Sbspon, Scamp5,
Scaper, Scara5, Scd, Scfd2, Scn7a, SCPRO2, Scrn2, Sctr, Scyl3, Sdcbp, Sdf2l1, Sdhaf3, Sdr16c5, Sebox, Sec14l2, Sec63, Sectm1b, Sel1l, Sel1l3, Selenbp1, Selenoi, Selenom, Selenon, Selenop, Selenow,
Sema3c, Sema4a, Sema5a, Serpina3m, Serpina4, Serpina6, Serpina7, Serpinb1a, Serpinb6a, Serpinb6b, Serpinb9, Serpine2, Serpinh1, Sertad4, Sesn1, Sestd1, Setx, Sfrp1, Sfxn3, Sfxn5, Sgce, Sgf29, Sh3bgr, Sh3bgrl3, Sh3bp4,
Sh3bp5, Sh3kbp1, Sh3yl1, Shank2, Shisa3, Shisa5, Shld2, Shmt2, Shroom3, Shtn1, Siae, Siah1, Sik2, Sirpa, Slamf9, Slbp, Slc10a1, Slc10a2, Slc11a2, Slc12a2, Slc13a2, Slc13a4, Slc16a1, Slc16a13, Slc17a2,
Slc19a2, Slc22a1, Slc22a23, Slc22a25, Slc22a30, Slc22a7, Slc22a8, Slc23a2, Slc23a4, Slc24a3, Slc25a13, Slc25a20, Slc25a21, Slc25a23, Slc25a24, Slc25a33, Slc25a36, Slc25a4, Slc26a1, Slc28a2, Slc29a1, Slc2a5, Slc30a10, Slc31a1, Slc35a3,
Slc35a5, Slc35b4, Slc37a1, Slc37a4, Slc38a3, Slc39a10, Slc39a6, Slc39a8, Slc3a1, Ca1, Slc41a2, Slc43a1, Slc44a1, Slc44a4, Slc46a1, Slc48a1, Slc4a1, Slc4a4, Slc52a3, Slc60a2a, Slc66a3, Slc67a2, Slc6a12, Slc6a13, Slc7a1,
Slc7a2, Slc7a5, Slc7a6, Slco1a1, Slco2a1, Slco3a1, Slfn3, Slfn9, Smad3, Smc2, Smc3, Smc5, Smchd1, Smim22, Smim24, Smim3, Smlr1, Smoc1, Smpd2, Smtnl2, Snap23, Snap29, Sncg, Snrnp25, Snrpb2,
Snrpd3, Snrpf, Snx10, Snx11, Snx18, Socs2, Sorbs1, Sorbs2, Xdh, Sort1, Sox17, Sox4, Sparc, Sparcl1, Spata13, Spata6, Spata7, Spcs1, Specc1, Sphk1, Spin2b, Spink1, Spint1, Spint2, Spns2,
Spon1, Spon2, Spp1, Spry2, Spsb4, Sptan1, Sptb, Sptbn1, Sptlc1, Sqle, Srd5a1, Srd5a3, Srek1, Sri, Srpx, Srpx2, Ssbp3, Sspn, St14, St3gal2, St3gal4, St6gal1, St6galnac2, St6galnac3, St6galnac4,
St8sia1, Stab2, Stac3, Stard10, Stard3nl, Stard5, Stat3, Stat5b, Stau2, Steap2, Stk17b, Stk4, Stn1, Strbp, Strn, Stt3b, Stx2, Stx3, Stx6, Sucla2, Suclg2, Sult1c2a, Sult1c3, Sult1e1, Sult2a2,
Sult2a6, Sult2b1, Sun1, Svil, Sybu, Syf2, Syne2, Syngr1, Synj2, Synm, Synpo, Synpo2, Szrd1, Tacc1, Tacc2, Taf1d, Tafa2, Tagap, Tagln, Tagln2, Tango2, Tap2, Tapt1, Tasp1, Tax1bp3,
Tbc1d1, Tbc1d16, Tbl1xr1, Tbx4, Tc2n, Tcaf1, Tceal1, Tceal8, Tceal9, Tcf21, Tcf7l2, Tchp, TCPM1, Tdh, Tdrkh, Tdrp, Tead1, Tec, Tef, Tekt1, Tenm3, Tent4a, Tent5c, Tfb2m, Tfcp2,
Tfcp2l1, Tfpi, Tfrc, Tgfb2, Tgfb3, Tgfbi, Tgif1, Tgm1, Tgm2, Tgoln2, Thbd, Thbs4, Them7, Thoc5, Thrb, Thrsp, Thyn1, TIC1, Tie1, Timm8a1, Timp1, Timp2, Timp3, Tinf2, Tjp1,
Tjp2, Tkfc, Tlcd4, Tln1, Tlr1, Tm2d3, Tmbim7, Tmed3, Tmem119, Tmem123, Tmem132a, Tmem135, Tmem140, Tmem144, Tmem14a, Tmem14c, Tmem150a, Tmem160, Tmem163, Tmem164, TMEM170, Tmem178a, Tmem184c, Tmem204, Tmem33,
Tmem37, Tmem43, Tmem47, Tmem51, Tmem87b, Tmem98, Tmlhe, Tmod1, Tmprss2, Tmtc1, Tmx3, Tnfrsf11b, Tnfrsf12a, Tnfrsf21, Tnip1, Tnk2, Tnnt2, Tnpo1, Tnrc6b, Tns3, Tob2, Togaram1, Tom1l3, Tor1a, Tor3a,
Tor4a, Tp53inp2, Tpbg, Tpcn2, Tpd52, Tpm2, Tpm3, Tpm4, Tpr, Traf3, Trak2, Trappc1, Trhde, Trib1, Trib2, Tril, Trim2, Trim24, Trim32, Trim35, Trim45, Trio, Trip6, Trit1, Trmt44,
Trpc6, Trps1, Trrap, Tsc22d4, Tshz2, Tslp, Tspan12, Tspan15, Tspan3, Tspan6, Tspan8, Tspo, Tspyl4, Tsx, Ttc19, Ttc3, Ttc32, Ttc36, Ttc39b, Ttc8, Tubb2b, Tubb5, Tubb6, Tufm, Tulp3,
Tusc3, Tvp23a, Twnk, Txndc5, Txnip, Tyms, Tyrobp, Uap1l1, Uba7, Ubd, Ubr3, Ubtd2, Ucp2, Ugcg, Ugt2b1, Ugt2b34l1, Unc13b, Unc5cl, Unc93b1, Unkl, Uqcc2, Uqcc6, Urad, Uroc1, Usf2,
Usp12, Usp18, Usp2, Usp43, Vamp7, Vasp, Vdac3, Vegfc, Vegfd, Vgll3, Vhl, Vil1, Vim, Vipr1, Vldlr, Vnn1, Vps37b, Vstm4, Vtcn1, Vwa1, Vwa8, Vwf, Washc1, Washc2c, Wbp1l,
Wdr11, Wdtc1, Wfdc1, Wfdc21, Wls, Wnt2, Wnt4, Wnt5b, Wsb1, Wwc1, Wwc2, Wwc3, Wwp1, Xiap, Xk, Xpo7, Xtbd1, Yeats4, Yipf3, Ywhah, Ywhaq-ps1, Ywhaz, Zbtb21, Zbtb4, Zbtb7b,
Zc2hc1a, Zc3h15, Zdhhc23, Zfand5, Zfas1, Zfp202, Zfp267, Zfp275, Zfp322a, Zfp329, Zfp354a, Zfp367, Zfp36l2, Zfp395, Zfp451, Zfp580, Zfp618, Zfp664, Zfp68, Zfp703, Zfp704, Zfp770, Zfp933, Zfpm2, Zfta,
Zkscan1, ZMIZ1OS1, Zmiz2, Zmynd8, ZNF462, Zpr1, Zscan26, Zscan5b, Zwint, Zxdb
